Gene set: A549 TMP195 10NM 72H
Species: Homo sapiens
Database: Enrichr library Sciplex Drug Perturbation Signatures 2025
Set type: genes differentially expressed after treatment with a drug or compound
Resource: https://jaspar.elixir.no/

Up-regulated or higher (500):
HNF1A, TNFRSF10B, RBMS2, CACNA2D1, CNOT10, LGALS12, NCOA6, PPP2CB, ITPR2, MYO6, SRGAP1, SLC25A2, MYADM, CDR2L, LOC102724023, TBCK, ERLEC1, MFSD8, ANK3, VCL, PRKN, RGL3, ARHGAP26, ARFGEF1, ETFA,
TMEM156, RNF38, TBC1D4, SYNE2, ARID2, PM20D1, TASOR2, LRBA, ITGA2, NR4A2, EHBP1, FOXP1, PDLIM5, MED13, SPG11, ELL2, ZBTB1, RHEB, CACNA1D, CHCHD3, TBC1D8, KLF6, UPF2, AVL9, ARFGEF3,
DKK1, SMIM14, MTOR, CASTOR2, TANGO6, ADAM17, UNC5D, TFCP2, RALGAPB, SBF2, SHLD1, AVPI1, RIN2, CCDC88A, SH3PXD2A, MUC5B, MED13L, SPAG9, AUTS2, NBEA, PLEKHG2, TMEM39A, PDXDC1, TMPRSS4, GBE1,
MYO1E, FAM161A, RALGPS2, SKIL, MAVS, PATJ, CCAR1, SNX6, ACYP2, ETF1, LTBP1, CD55, RPS6, H2AZ2, TMEM165, ARIH1, EEF2, EIF4G3, UBE2K, RPS6KA3, CCDC146, APPL2, IRS2, EVI5, RNF19A,
SLC38A2, GPRC5A, ARF1, METTL15, RAB1A, PAIP2, USP25, ARL15, ATE1, SLC41A2, GFPT1, PLCE1, TM4SF20, TBL1X, RORA, BTRC, AHNAK, EXT1, CYSTM1, RAP1GAP2, ZNF146, CAMK1D, CAMK2D, CCNT1, MCU,
DNM1, BBX, SND1, PARP4, EVA1C, OPHN1, MMAB, ANKRD28, ZNF277, ST6GAL1, B4GALT1, CCDC92, STXBP5, BRD4, TPD52, WDR26, LUZP1, TSPAN3, RPL13A, PICALM, AHI1, DNAAF9, TANK, NUP35, RAB21,
PPP6R2, EFCAB14, CSRP1, TANC2, NEMF, RNF130, GALNT15, MAP3K3, VRK2, IGFBP3, DROSHA, SEMA3C, UTRN, COG5, FGA, PACS1, KLHL5, HM13, RBM39, SHANK2, OSBPL10, HMBOX1, SPIDR, TBCA, PDK4,
DENND5B, TPM4, UTY, PLA2R1, PDE1C, DIAPH2, XPO4, DNAH14, ARHGAP21, AXL, FBXO33, ABLIM1, RPL18, RHOBTB1, WDR45B, GORASP2, FZR1, PIGU, YAP1, CHKA, YIPF5, ERBIN, HPCAL1, ZBTB35, SLC26A2,
TP63, ANXA2, SH3RF1, PCDH9, GNAQ, PPP2R1A, NEB, RPLP2, STAT3, NBR1, FAM107B, HERC4, STAG2, SLC23A1, PAFAH1B1, OSBPL1A, RETREG3, KLF7, LGR4, DSCAML1, ECPAS, ZBTB20, PPA1, LRMDA, ZNF33B,
HIPK2, MEF2D, HMGCS1, TFPI, LGALS3, TNRC6B, ACACB, LANCL1, GSK3B, SRP54, WDR7, EPB41L5, TCP11L1, IP6K2, MLH1, CNTNAP3, CUX1, FAT1, DYNC2I1, FBXW7, ZNF609, TRNP1, PCBP2, AKT3, NRP1,
UBE2H, ERO1B, TP53INP1, VEZT, SNRNP200, THSD7A, CNNM2, DNMT3A, ACOX1, ERRFI1, SMURF2, MAML3, MAP1B, PAN3, TGFBR2, CAMKMT, MRPL13, LIMCH1, RILPL1, RPL15, FOSL1, TBC1D16, RNF216, AKAP13, DSTN,
NRG1, ANKRD44, RPAIN, ARF4, EDN1, PCCA, ARHGEF3, NEDD9, KIF13B, TSPAN14, UBTD2, TACC2, DGKD, IL6ST, BCL9L, TENM3, HMG20A, PCNX4, SLC35F3, RRBP1, RALGAPA2, TMCO1, TIPARP, CCDC91, WDFY3,
GLYR1, TES, KIF13A, IRS1, SIPA1L3, SLC38A1, BCAS3, GALNTL6, YWHAZ, CAMK2N1, RPS6KB1, PLCB1, SERINC5, PCMTD1, TMEM245, SOS2, MITF, CAPZB, CLU, TM4SF1, COL4A5, HIP1, STK39, RHPN2, ATP6V0A1,
TUT4, FBXL4, NTN4, IQGAP2, CATSPERB, TPT1, SLC12A2, NHS, RPL28, LPGAT1, PIK3C2A, NR4A3, KDM4C, ERN1, AGO4, MORF4L1, RAD9A, SLMAP, PLSCR4, EZR, PLEKHH2, ST6GAL2, RIOK3, TBXAS1, LONRF2,
KMT5B, NOSTRIN, MAP3K14, NSMAF, CNKSR3, PLCB4, PPP1R21, FGG, GCC2, PGM2L1, PCED1B, PRR14L, SNAP25, PDE4B, ALCAM, TBC1D14, LIMS1, RNF115, ARHGEF28, PHF14, SYAP1, PLAUR, XRN1, TRAP1, ERC2,
PDE8A, CP, BMPR1B, CDC42BPA, FAM177A1, DPY19L3, ENSA, SCFD1, HECW1, PABPC1, EPS8, SLC33A1, PAPSS2, ZC3HAV1, PI4KA, TMEM41B, BCAS1, CDC42EP4, HEATR5A, RSRP1, DCDC1, RNF149, MICU1, DAND5, WDR72,
PDE4D, ADGRG6, ZMAT4, YTHDF2, GABRB3, TECPR2, CHML, CYP24A1, CLASP2, RAB5A, SLC22A23, PON2, AFTPH, SLC22A3, LRP1B, MAP4, ODR4, FBXW4, JMJD1C, PHLDB2, MACROD2, ALDH3A2, PDS5A, MFF, EFR3A,
PELI2, MTDH, DIP2C, TRAM1, PPM1D, NFE2L2, PPCDC, AKAP12, GMDS, CPNE8, MTUS1, PTEN, MYRF, BICD1, SLCO3A1, DNAJC3, CACNB2, ST8SIA4, SLC35F5, GPCPD1, SVIL, S100PBP, KDM4B, LARP4B, PBX1,
MYO9A, FN1, RNF217, SPTBN4, CNKSR2, ITGB4, GABARAPL1, FILIP1, KLF13, PTPN4, VKORC1L1, RBM14-RBM4, DRC4, TPCN1, CSGALNACT1, MZT2B, PDE10A, MBNL1, WSB1, IGF1R, CHGB, APPBP2, TMEM59, SAMD4B, KIAA1217,
PALS2, THSD4, RC3H2, TCERG1, COPA, NR4A1, PYGB, FGB, ARHGAP24, SYT17, FOCAD, SRFBP1, ABHD17B, TMSB10, SH3D19, TTC28, BMERB1, RPL5, FCGBP, RPS11, SLC2A3, REL, NFIA, RAB6A, PUS7

Down-regulated or lower (499):
UBB, NPAS2, ELOVL1, ANLN, DPP8, SRSF10, PFN1, KRT7, TCF12, KIF18B, GPBP1, STXBP1, PDIA4, ZNRF3, LRIF1, ANKLE2, ANXA1, DNAJC5, FXYD5, JPT1, BPTF, PHF20, KPNA3, TAGLN2, TTC7A,
SCD, MRRF, APRT, TUBB, PHC3, KRT18, EFNA5, PDSS1, TNPO1, EXOC6B, KIF21A, CCDC6, ATP2B1, TNS3, PRKDC, ANP32B, RAB10, THADA, ATP9B, EIF4G1, KTN1, CALM2, SLC39A11, AMFR, SF3B1,
FDPS, ZFAND3, UTP20, MTHFD1, MKLN1, LARP1, PIKFYVE, KRT81, PLPP1, GRIN2D, TBX18, FAM193A, NME1, CEACAM6, UBE2R2, SKIC3, POTEF, FBXL18, IMMP2L, SLC7A11, SFTPA2, ETV6, KNTC1, AKR1C3, LAMC1,
RAB33B, CPLX2, BMPR2, HDGF, RBBP4, SPECC1, S100A6, PSMD1, PRDX1, MARK2, TOP2A, TALDO1, PRKCA, VIRMA, SUPT16H, ZBTB38, VKORC1, RALGAPA1, TXNL4A, PIR, BIRC6, GINM1, VDAC2, HMOX1, EPHX1,
TPX2, UBE2M, ACTN4, FASN, TMEM135, ZNF644, FBXW8, KDELR1, HACD3, MRPS35, CAPZA2, ADAM10, CMIP, LRP8, AKR1B10, CLIC4, BAZ1B, TNNT1, UBE2O, DOCK7, CLIP2, RHBDD3, PTP4A1, TNPO2, TAOK1,
MYL6, RPL29, ANXA4, PSMD5, MEGF9, TMEM131, MRTFA, APTX, UGDH, CDK5RAP1, R3HDM2, FOXK1, CCDC138, MGST1, SEPTIN9, PPP5C, MAP3K9, ADCY9, GAPDH, SCAF1, MYEOV, ABCG2, HSP90AA1, P4HB, PTPN12,
PPP1CA, SMC3, POLA1, FBXW11, NUP153, RPL3, HSPA9, TRIO, ACTR2, NCAPD2, RAB35, EPRS1, BLVRB, EIF3K, KIAA1958, NRCAM, TMCC1, LRPPRC, IDH1, FMN1, AQR, LURAP1L, VCP, PIGF, LDHA,
TRPM7, DNAJC13, ZC3H4, FRMD4A, PARN, ELMO1, ABCC2, PSMB7, BLTP2, RFWD3, FANCI, ABCC3, MYO19, IGF2BP1, KNL1, PPP1R12B, DNA2, DCAF6, CEP350, ABTB3, SEC11A, PNPT1, GOSR1, AK1, ARPC2,
DTL, LPP, ATG5, ZFHX3, WWTR1, SYNJ2, GLIS3, DPYSL2, RNF213, STK10, TCEA1, NCKAP1, ROCK2, VSIG10, UBR3, CKAP4, BRCA1, PRC1, GSR, BSG, CYBA, NOTCH3, CNTNAP3B, MTREX, MSH3,
ALDH3A1, ATP5F1B, SHPRH, GCLM, AKR1C2, CMTM8, ACTR3, PPP1R10, YARS1, CLTC, PKN2, AAGAB, COX8A, SLTM, MORC4, STIL, FKBP5, ATP1B1, S100A10, PPM1G, RPL32, CENPF, ZNF782, EIF2AK2, TRIM37,
EIF3A, KYAT1, FBXL17, UBL4A, TBL1XR1, FADS2, RPS8, RBFOX2, SLC35B4, ENO1, ACBD6, PTGES2, GALNT2, R3HDM1, HSP90AB1, MKI67, EZH1, RBL1, NFIB, CNNM1, GANAB, RPS17, SREBF2, ASH1L, SREK1,
PTBP1, TNRC6A, PRP4K, RBM41, NR2C2, PSMA3, SLC3A2, PPHLN1, CD44, SETD5, LDHB, CENPK, ABL1, UBAP2, RSF1, WWOX, PSMD8, TEAD1, GPR135, PTPRA, UBA2, BARD1, RBM47, POLR2L, ABCC4,
DHDDS, GPC6, GPHN, PPFIA1, PLEC, UBE4A, UBN1, LRP5, DHRS3, RDH11, TKT, SMARCC1, ABTB2, WDR62, STIP1, NSD1, GRIN2B, RPN2, PBX3, SLC2A6, NONO, TOP3A, STK24, SERPINE1, DIAPH3,
UBE2I, TCF7L1, MAML1, PPP2R5E, BDP1, GPATCH8, CDK12, KPNB1, CEP85L, ALDH1A1, TRAF3, RAB22A, TSC2, ANKRD11, ANP32A, VTI1A, SON, TGIF1, AOPEP, KIF14, TMOD3, NR6A1, ICMT, RAB14, CAMSAP2,
CTNNB1, CLIP1, FLNA, UCHL1, AGAP1, RESF1, LHFPL2, METTL2A, TUBA1B, PA2G4, EPHA6, RPL35, TXN2, AKR1C1, BICDL1, BLM, SIPA1L1, EEFSEC, PTBP3, IPO7, ADCY6, FOXO3, CANX, PFKFB3, CLPTM1,
TMBIM6, KIF4A, MAP7, ZZEF1, RCOR1, ELOVL5, RASSF3, PTAR1, METTL16, NRIP1, PTMS, WIPF2, LARS1, EPC1, PUF60, FANCA, NDUFB6, KRT8, CCND3, NQO1, KATNBL1, DCBLD2, CEBPZOS, ASPH, TPI1,
PHB1, CENPP, FTH1, GDE1, GNPDA1, ATRX, UBE2G1, KMT2A, SMAD6, NUSAP1, GPAT3, HIF1A, LSM12, SAE1, LIN28B, HSPH1, JAK1, HUWE1, FAM120C, AKR1B1, FOXK2, ZMYND8, RHOT1, PPP4R1, NSD2,
LRPAP1, SURF4, SF3B2, KIAA0232, PRRC2C, MDFIC, EMC7, STX8, MUSK, HERC1, B4GALT5, CTNNA1, NAA25, XRCC4, DAG1, SYMPK, RPS12, EGLN1, APP, RPS19, NUP214, PSMC4, CERS6, KIF5B, PROC,
CPPED1, SMYD3, RREB1, CCT5, FTL, PDE7B, FBL, CEP170, SMU1, CNTN1, PKM, PCDHB16, CHTF8, COX4I1, WDR43, EMP3, SFPQ, DNAJC9, DIDO1, PRPF6, MPHOSPH9, NDUFS6, SPTBN1, TBC1D5, TIMM50,
USP32, RBFOX3, MCM4, XPO1, NCAPG2, FLNB, CTSD, VMP1, DYNC1H1, ASPM, TRIP12, RAD51B, GEN1, NHSL1, UCK2, RPS5, ATP5F1C, CAPNS1, TUFM, SYT1, PRPF40A, VPS53, USP9X, NSMCE2
